LJP007 HT29 24H-PD-0325901-0.12
Homo sapiens, Enrichr library LINCS L1000 Chem Pert

Set type: genes differentially expressed after treatment with a drug or compound
Resource: https://clue.io/

Up-regulated or higher (209):
ACSF2, SPINK1, FOXO3, HBP1, GLS, DUSP22, PIK3C2B, PLAGL1, H2AC6, CCDC28A, SCAND1, SLC11A2, CTDSP2, SELENBP1, AOC1, CTSA, EFNA1, FZD2, PSMB8, PFDN5, SPINT1, IDH1, AKR1C3, SEMA6A, DHX40,
NR3C2, H1-2, NEU1, BTG2, RAB13, ALDH1A1, TNFSF10, DDX17, NDUFA3, HSD17B11, DYNLRB1, KRT19, NUPR1, CFB, SESN1, MAGED1, SOX4, CCDC92, CASP7, TXNIP, SLC26A3, CEBPA, SCNN1A, ARL6IP5, TOX3,
SST, SPINT2, TUBA1A, RARRES1, DDX3Y, SEPHS2, HSPB1, HOOK2, ACKR3, CFTR, RPS4Y1, PDCD4, MAPKAPK2, FUCA1, HEXIM1, DDAH2, MYLIP, SLPI, AMACR, DECR1, APPBP2, PHYH, WBP1L, AGR2, PROM1,
CBLB, CEACAM6, CLCA1, CDKN2C, BTG1, RAB29, FXYD2, GSTM3, LCN2, SULT1A1, RNASE4, CHMP2A, SLC3A1, TST, TTC39A, ADD3, UCP2, QPRT, VIM, PIK3IP1, ETNK1, ACACB, RBKS, PRR15L, HECA,
SCN3A, AUH, TOX, SIDT2, SLC67A1, ANKRD10, ALDH7A1, MYB, GABARAP, CCNG2, SH3BGRL, WFDC2, HLA-E, ORAI3, HES1, KRT20, ATP9A, RAB9A, LXN, FCGBP, ELF3, NRIP1, ANPEP, SRSF11, PIK3R3,
POLD4, DAB2, ABCG1, ERBB2, KLF5, MAOA, ERBB3, CAT, BASP1, GLRX, PDZK1, FOXO4, YPEL5, DEFB1, ENPP4, IDS, CDH17, GABARAPL2, GPX3, MGST3, PBLD, CD24, IGBP1, PBXIP1, RETREG1,
CALML4, KLHL24, ABCC6, PINK1, GCC2, CAPG, ABAT, ANK3, VAMP8, FXYD3, MAGED2, BDH2, CLIC5, HTATIP2, KCNJ16, C2CD5, BAZ2B, TFF3, MVP, SULT1C2, ANXA4, SLC44A4, HMOX1, SELENOP, TMEM59,
SUCLG2, GOLPH3L, GPATCH8, SLC4A4, WIPI1, MFAP5, REG1A, SERPINA1, PDZK1IP1, GRN, EIF1AY, SLC26A2, OLFM4, SSR4, LY75, TSC22D3, SNX2, CDKN1C, H2BC5, CDH1, ARMCX1, CRYBG1, BEX1, TAX1BP3, SMPDL3A,
HLA-DQA1, NPC2, GSN, ZNF277, AAMDC, TPP1, TSPAN31, N4BP2L2, PLEKHA5

Down-regulated or lower (162):
PPAT, RAD51, NLE1, CDC20, NOP56, ASNS, IER3, DHX9, TMX2, TPM4, IL1RN, IPO4, RFC3, PSRC1, PAX5, CTNNAL1, HSPA8, PUS7, HJURP, RRM2, XIST, ODC1, CXCL9, PUM3, PAK1IP1,
NOLC1, CCNE2, PYCR1, ANXA1, MRTO4, DPYSL3, EXO1, PLK1, WARS1, C1QBP, PHLDA1, CKS1B, EIF4G1, POLR1G, MCM6, SLCO4A1, MAP3K5, ENO1, IGL, HK1, TCL1A, AGPAT5, ENC1, CPE, YARS1,
LOXL1, DSCC1, TFR2, NOP16, COL6A1, GAL, UCHL5, MYBL2, SRSF2, ADM, MCM2, DDX21, MCM10, CKS2, GRWD1, ARHGDIA, CCNA2, HSP90AA1, DUSP6, WDR74, CDC6, UCK2, CCN1, YKT6, CENPU,
LMNB2, SPRY4, DKK1, WDR12, TYMS, PA2G4, NOP2, CD320, CDC45, MCM5, HLA-DPA1, RIOX2, GINS1, IFRD2, TIPIN, BIRC5, MTHFD1, RRS1, CCDC85B, FABP5, DLC1, CSE1L, TUBB4B, MCAM, CDK1,
MCM4, RANBP1, FST, FOSL1, BYSL, TMEM158, EIF1AX, PEA15, SPRY2, NELL2, DPH2, FEN1, DPT, PNO1, UPP1, GOT2, COL10A1, OGFOD1, RFC2, ITGB5, SRM, HPRT1, RRP12, DTL, EIF4A1,
PAICS, BOP1, SHC1, DHFR, MELK, TCP1, CHORDC1, IARS1, HSPD1, DKC1, SPARC, MCM7, HSP90AB1, MAD2L1, EIF2S1, ABCE1, CCDC86, POLE2, GINS2, CTPS1, EIF5A, MYBL1, STEAP3, ADORA2B, SLC35F2,
TRIP13, HSPH1, PFAS, MCM3, CAV1, BCAT1, POLE3, ELOVL6, EPHA2, MYC, SLC43A3, NME1
